Dmd Deficiency mouse GSE897 sample 913
Mus musculus, Enrichr library Gene Perturbations from GEO

Study: GSE897
Set type: genes differentially expressed after knockdown, knockout, mutation or overexpression of the named gene
Resource: http://www.ncbi.nlm.nih.gov/geo/

Up-regulated or higher (369):
Hmgn1, Peg3, Tmsb10, Anxa1, Polr2l, Spg21, Sparc, Rplp0, Prnp, Mthfs, Amot, Eid1, C3ar1, Akr1a1, Arglu1, Plac8, Arl6ip1, Rcan1, Arhgdib, Timp1, Rap1gap, Gh, Tmsb4x, Serping1, Rpl34,
Tyrobp, Sprr2e, Pold2, Maged2, Foxl1, H3f3b, Anxa6, Shisa5, Clic4, Rpl21, Cryl1, Gm10845, Dstn, Mef2d, Col4a2, Islr, Rps3, Anxa4, Ifitm3, Hif1a, Ptp4a2, Dpt, Gatm, Tspan7, Mrpl30,
Hspa5, Rela, Zfr, Arl2bp, Ube2n, Nsa2, Col6a1, Col6a2, Arl1, Hfe, Rflnb, Spp1, Traf2, Crtap, Reep1, Ank1, Ugdh, Myh1, Gm10154, Surf4, Col4a1, Cpe, Nfkb1, Mmp14, Mir686,
Ctsl, Des, Rpl5, Epn1, Prkar1a, Ppic, Dnpep, Tuba1b, Atp6v0c, Myl4, Ccl9, Wdr1, Ctsh, H6pd, Ociad1, Copb2, Lypla2, Tmem119, Ahnak, Ddb1, S100a13, Tnni1, Rps15a, Fto, Scx,
Sypl2, Hsp90b1, Lmna, Scd2, Snx6, Sh3bgr, Tubb5, Tmem165, Cyba, Ckb, Lgals1, Gnai2, S100a6, Hba-a2, Ctss, Gamt, Npm1, Cd164, B2m, Marcks, H2-Aa, Igsf10, Nipsnap2, Ly6a, Jund,
Akirin2, Igf2, Spats2, Ephb6, Plpp1, Cltc, Dag1, H2-K1, B4galt1, Rsu1, Hgs, Eif3c, Aopep, Htra2, Itgb1, Calm2, Llgl1, Rhoc, Plp2, Psmg3, Ccnb2, Tagln2, Txn2, Emp3, S100a11,
Gm9222, Crip1, Pgk1, Dap, Adam5, Tpm4, Cd93, Selenof, Glmp, Serp1, Arpc2, Col6a3, Immt, Htra1, Cox6b1, Ly6e, Fstl1, Svil, Pdlim3, Rpl10, Rhoq, Oaz1-ps, Pkig, Pcolce, 1810009A15Rik,
Eln, Psap, Ywhaz, Fbn1, Ddx39b, Stbd1, Xirp1, Gpi1, Ankrd1, H2-D1, Pvalb, Rps23, Cox6a1, Lsp1, Eef1a1, Ugt1a10, Actg1, Myl1, Col1a1, Rpl3, Tmem176b, Vps37c, Rps7, Itm2b, Rps28,
Rpl7, Ywhah, Emp1, Psmc6, Tmod3, Brk1, Dhrsx, H2-Eb1, Myl12b, Prss23, Rsph1, Actc1, Cd53, Lmo7, Fbln2, Hk1, Frmd8, Mybph, Rsrp1, Tubb6, Fkbp1a, Arl6ip5, Col3a1, Pcbp1, Ppia,
Gltp, Azin1, Dcn, Gm11847, Macf1, Rpl8, Col15a1, Hcfc1r1, Cstb, Cnn3, Rack1, Rps24, Mylpf, Cd74, Tuba1c, Gas1, Cd63, Rpl19, Rpl18, App, Unc50, Cavin1, Tmem43, Chrnb1, Gabarap,
Gm16374, Mt3, Nras, Mt2, Serpinb6a, Col5a2, Mest, Txn1, Ppp1r18, Apoe, Rbm3, Myl12a, Cd81, Gpr12, U2af2, Actg2, Bgn, Tspo, Morf4l2, Atxn10, Lyz2, Lgals3, Nisch, Ctrb1, Cyc1,
Septin7, Fn1, Cfl1, Nedd4, Col5a1, Reep5, Rhob, Acta2, Mmp12, Actr3, Col1a2, Ccl2, Dynll1, Rps27a, Cdkn1c, Atp1b3, Serpinh1, Rps10, Nucb1, Uqcrc2, Ly6c1, Anxa5, Lgmn, Med22, Rab5a,
C1qc, Ift88, Msn, Angptl2, Rps26, Thbs1, Gm11353, Il10rb, Laptm5, C1qb, Cdc42, Nudt4, Psmd6, Ftl1-ps2, Lrp1, Pcid2, Esd, Capns1, Rps11, Gm15772, Sumo3, Pip4p2, Cd9, Postn, Cog6,
Pabpc1, Tuba1a, H19, Sparcl1, Fkbp3, Rrad, Myadm, Rae1, Bud31, Sft2d1, Tnni2, Basp1, Flii, Hspb8, Nrep, H2-Q7, H2-Ab1, Rps16-ps2, Ywhab, Cited2, Mpp1, Eno1b, Pdk4, Aamdc, Cav3,
Snx9, Cpt1a, Ptma, S100a4, Rac1, Mpeg1, Anxa2, Ndufa13, Gstm1, Ankrd10, Atp5if1, Dnaaf10, Rpl41, Itm2a, Ctsb, Mgp, Smdt1, Fscn1, Lum

Down-regulated or lower (231):
4833439L19Rik, Abcb4, Abcc9, Acaa2, Acadm, Aco2, Actn3, Acyp1, Acyp2, Adrm1, Adsl, Adss1, Aimp2, Ak1, Akt2, Alas1, Aldh1a1, Amd2, Anapc5, Ankrd2, Apba3, Aqp1, Arfgef1, Art1, Art3,
Atp2a1, Atp5f1e, Atp5mj, Atp5mk, Atp5pf, Atp5po, Bckdk, Bin1, Bnip3, Bsg, C2cd2, Ca3, Cab39, Calm1, Cd24a, Cebpb, Cebpd, Chchd10, Cisd1, Ckm, Ckmt2, Clip1, Cmbl, Cnbp, Coq10a,
Coq9, Cox6a2, Cox7b, Cox7c, Crat, Cs, Csde1, Csrp3, Cul3, Cystm1, Ddit4, Ech1, Echs1, Eci1, Eef1a2, Eef2, Egln1, Eif1, Eif4a2, Eif4ebp2, Elob, Eno3, Etfa, Etfb, Fabp3,
Fasn, Fdft1, Fem1a, Fkbp5, Fkbp8, Fth1, Fxyd1, Gadd45g, Gapdh, Ginm1, Gm6570, Gng5, Golga4, Gpx3, Gys1, H1f2, Hadhb, Hba-a1, Hbb-b1, Higd2a, Hipk3, Hk2, Hsp90ab1, Hspa9, Idh2,
Inmt, Kif1c, Klhl21, Kmt5a, Kpna1, Ldb3, Lpin1, Lpl, Mapkapk2, Mb, Mbnl1, Mdh2, Mfn1, Mgst3, Mid1ip1, Mknk2, Mlf1, Mpc2, Pfn2, Mrpl4, Mrpl51, Myh4, Myl2, Myl3, Myom1,
Myoz1, Nampt, Ncbp2as2, Ndrg2, Ndufa11, Ndufa9, Ndufab1, Ndufb2, Ndufb5, Ndufb6, Ndufb8, Ndufb9, Ndufc1, Ndufs2, Ndufs6, Nek7, Nfe2l1, Npc1, Nr4a1, Nrap, Nrdc, Pdcd5, Pde4dip, Pdha1, Pfkm,
Pgam2, Pgm2, Phka1, Phlda3, Phpt1, Pkdcc, Pla2g12a, Plin4, Pnpla2, Ppp1r3c, Ppp3cb, Pptc7, Prdx1, Psmd4, Psmd8, Psme4, Ptp4a1, Ptp4a3, Pygm, Rab12, Rab7, Rabac1, Rbm38, Retreg1, Rgcc,
Rnaset2a, Rnf10, Rnf11, Rnf167, Rps6ka2, Rtn2, Ryr1, Sar1b, Scd1, Scn1b, Sdhc, Slc25a20, Slc25a25, Slc25a4, Slc2a4, Slco3a1, Smpd1, Smyd1, Smyd2, Snapin, Sod1, Sqstm1, Srpra, St3gal5, St3gal6,
Stk40, Suclg1, Sypl1, Tab2, Tango2, Tcea3, Me1, Timm13, Timm17a, Timm23, Tle5, Tnnc1, Tnnt3, Tomm7, Tpt1, Twf2, Ubc, Ube2b, Ugp2, Uqcr11, Uqcrc1, Uqcrh, Uqcrq, Usp2, Vamp5,
Wdtc1, Wnk2, Xpr1, Ybx1, Ybx3, Zfand5
